CRCGN017_MCF10A.WT.HP_24H:L24
Homo sapiens, Harmonizome dataset Carcinogenome Chemical Perturbation Carcinogenicity Signatures

sulforaphane 10.87 um perturbation at 24 h in MCF10A.WT.HP (Carcinogenome)

Set type: small molecule perturbation
Association: gene-small molecule perturbation associations by differential expression of gene following small molecule perturbation
Measurement: gene expression by L1000 assay

Increased expression (18):
- UBQLN2 (ubiquilin 2)
- ST3GAL5 (ST3 beta-galactoside alpha-2,3-sialyltransferase 5)
- E2F2 (E2F transcription factor 2)
- PPARG (peroxisome proliferator activated receptor gamma)
- ABHD6 (abhydrolase domain containing 6, acylglycerol lipase)
- TXNRD1 (thioredoxin reductase 1)
- STAT3 (signal transducer and activator of transcription 3)
- CNRIP1 (cannabinoid receptor interacting protein 1)
- PACSIN3 (protein kinase C and casein kinase substrate in neurons 3)
- VAPB (VAMP associated protein B and C)
- AGR2 (anterior gradient 2, protein disulphide isomerase family member)
- KIT (KIT proto-oncogene, receptor tyrosine kinase)
- ABCB6 (ATP binding cassette subfamily B member 6 (LAN blood group))
- NR0B1 (nuclear receptor subfamily 0 group B member 1)
- UGCG (UDP-glucose ceramide glucosyltransferase)
- SSH1 (slingshot protein phosphatase 1)
- KEAP1 (kelch like ECH associated protein 1)
- UNKL (unk like zinc finger)

Decreased expression (8):
NLRP4, DNAJA3, RNF167, HS2ST1, ACAA1, PPP2R3C, DFFA, SORL1
